# LJP007 HA1E 24H-amuvatinib-10

Organism: Homo sapiens
Source: Enrichr library LINCS L1000 Chem Pert
Set type: genes differentially expressed after treatment with a drug or compound
Resource: https://clue.io/

Up-regulated or higher (33):
- ADIRF (adipogenesis regulatory factor)
- ALDH1A1 (aldehyde dehydrogenase 1 family member A1)
- ALOX5 (arachidonate 5-lipoxygenase)
- BCL7B (BAF chromatin remodeling complex subunit BCL7B)
- CASP10 (caspase 10)
- CDKN1A (cyclin dependent kinase inhibitor 1A)
- CFD (complement factor D)
- DDIT4 (DNA damage inducible transcript 4)
- EIF5A (eukaryotic translation initiation factor 5A)
- ENC1 (ectodermal-neural cortex 1)
- EPN2 (epsin 2)
- FABP7 (fatty acid binding protein 7)
- FXYD5 (FXYD domain containing ion transport regulator 5)
- GLRX (glutaredoxin)
- GPX3 (glutathione peroxidase 3)
- GSAP (gamma-secretase activating protein)
- HMGA2 (high mobility group AT-hook 2)
- HMOX1 (heme oxygenase 1)
- HPCAL1 (hippocalcin like 1)
- HSPA1A (heat shock protein family A (Hsp70) member 1A)
- IGFBP2 (insulin like growth factor binding protein 2)
- MEF2C (myocyte enhancer factor 2C)
- MT1M (metallothionein 1M)
- PPP1R3C (protein phosphatase 1 regulatory subunit 3C)
- RASA1 (RAS p21 protein activator 1)
- RGS10 (regulator of G protein signaling 10)
- SEL1L3 (SEL1L family member 3)
- SPINT2 (serine peptidase inhibitor, Kunitz type 2)
- TM4SF1 (transmembrane 4 L six family member 1)
- TM9SF3 (transmembrane 9 superfamily member 3)
- TMT1A (thiol methyltransferase 1A)
- TXNIP (thioredoxin interacting protein)
- USP7 (ubiquitin specific peptidase 7)

Down-regulated or lower (54):
- DENND2B (DENN domain containing 2B)
- MN1 (MN1 proto-oncogene, transcriptional regulator)
- PLEKHA5 (pleckstrin homology domain containing A5)
- BPHL (biphenyl hydrolase like)
- KLF7 (KLF transcription factor 7)
- PTGER4 (prostaglandin E receptor 4)
- COL5A1 (collagen type V alpha 1 chain)
- DLC1 (DLC1 Rho GTPase activating protein)
- S100A10 (S100 calcium binding protein A10)
- PRR7 (proline rich 7, synaptic)
- KLF4 (KLF transcription factor 4)
- DUSP10 (dual specificity phosphatase 10)
- LDLR (low density lipoprotein receptor)
- MATN2 (matrilin 2)
- S100A9 (S100 calcium binding protein A9)
- GRB10 (growth factor receptor bound protein 10)
- ATF3 (activating transcription factor 3)
- SMAD3 (SMAD family member 3)
- IER3 (immediate early response 3)
- TPBG (trophoblast glycoprotein)
- KLF9 (KLF transcription factor 9)
- S100A2 (S100 calcium binding protein A2)
- RHOB (ras homolog family member B)
- KRT13 (keratin 13)
- WNT5A (Wnt family member 5A)
- ZW10 (zw10 kinetochore protein)
- DPT (dermatopontin)
- CRISP3 (cysteine rich secretory protein 3)
- COL15A1 (collagen type XV alpha 1 chain)
- DUSP2 (dual specificity phosphatase 2)
- ACKR3 (atypical chemokine receptor 3)
- SCG2 (secretogranin II)
- PLAT (plasminogen activator, tissue type)
- SOBP (sine oculis binding protein homolog)
- CYTH1 (cytohesin 1)
- SCPEP1 (serine carboxypeptidase 1)
- PRKCH (protein kinase C eta)
- GBP1 (guanylate binding protein 1)
- HMGCS1 (3-hydroxy-3-methylglutaryl-CoA synthase 1)
- WEE1 (WEE1 G2 checkpoint kinase)
- PLBD1 (phospholipase B domain containing 1)
- GSTM3 (glutathione S-transferase mu 3)
- TPST2 (tyrosylprotein sulfotransferase 2)
- MEIS2 (Meis homeobox 2)
- TFRC (transferrin receptor)
- TUBB2B (tubulin beta 2B class IIb)
- NFKBIA (NFKB inhibitor alpha)
- SERPINI1 (serpin family I member 1)
- TRIM29 (tripartite motif containing 29)
- RBP1 (retinol binding protein 1)
- NTS (neurotensin)
- CYP1B1 (cytochrome P450 family 1 subfamily B member 1)
- ASS1 (argininosuccinate synthase 1)
- MARCKSL1 (MARCKS like 1)
